Organism: Homo sapiens
Source: Enrichr library LINCS L1000 Chem Pert
Set type: genes differentially expressed after treatment with a drug or compound
Resource: https://clue.io/

Up-regulated or higher (37):
ADGRL1, BCL6, CD44, COASY, CSNK1D, DNAJB6, EMX2, ENGASE, ESR1, FOLR1, HCAR3, HMOX1, HSPH1, ID1, MCOLN1, MECOM, MEF2C, MICB, MINDY1, NELL2, OBSL1, OLFM1, PAN2, PNP, PRKACB,
PRKAR2B, RAMP1, RERE, SCG5, SGSH, TERF2, TFAP2A, TFPI, TFPI2, TPP1, UBR7, ZNF23

Down-regulated or lower (118):
ADAM10 ADAM12 ADI1 AMIGO2 ANPEP APOD AUTS2 BTG1 CADM1 CALD1 CALR CAVIN3 CCL2 CD24 CFLAR CKAP4 CKS2 COCH COL11A1 COL1A1 COL5A2 CREB3L2 CRYAB CSRP2 CXCL12
CYCS CYP51A1 DCN DEPTOR DHCR7 DLK1 EDN1 EGF EIF1AX ELF5 ENC1 ENPP2 FBN1 FN1 FNDC3B GALNT1 GALNT3 GLS GNPTAB GPX3 GSTA1 H4C3 HAPLN1 HMGCR HMGCS1
ID4 IER3 IGFBP3 IGHD IGHM IGKV4-1 IGL IGLJ3 IGLL3P IGLV2-23 IGLV3-19 INHBA INSIG1 JCHAIN KDELR3 LAMC1 LAMP5 LDLR LGR4 LMCD1 LXN MAGED1 MAN1A1 MATN2 ME1
MFAP2 MFAP5 MGST3 MSMO1 MYLK NDUFB2 NEDD9 NID2 NR4A3 NREP NRG1 PAIP1 PLAGL1 PLK2 PRDX2 RCAN1 RHOB SCGB1D2 SERPINE1 SFRP1 SH3YL1 SLC26A2 SOX10 SOX4 SQLE
SRSF3 STMN1 TAX1BP3 TCN1 THBS1 TIAM1 TPM1 TSPAN13 TUBB TUBB2A TUBB3 TUBB4B UAP1 UGCG UGP2 VCAN VTCN1 XBP1

Gene set: LJP005 HA1E 24H-CGP-60474-0.04
